Set: BRD-K36737713_AG 957_PC3_24.0_h_10.0_um
Species: Homo sapiens
Database: Harmonizome dataset LINCS L1000 CMAP Signatures of Differentially Expressed Genes for Small Molecules
Set type: small molecule perturbation
Association: gene-small molecule associations by differential expression of gene following small molecule perturbation
Measurement: gene expression by L1000 assay

Increased expression (45):
1060P11.3, CD55, GABARAPL1, PMAIP1, ME1, CDKN1A, SLC7A11, IGHM, TP53BP2, AKR1B10, BLVRB, PIR, SRGN, UCHL1, HSPA1A, HMOX1, GAREM1, TRIB3, NDNF, ZFP36, LEF1, H2AC6, GPM6B, HSPA6, GAL,
NPC1, AKR1C2, S100A9, DUSP1, AKR1C1, PDGFA, ATF3, H2BC12, WSB1, AKR1C3, RTN1, DDIT4, MLLT11, KIF14, SLC7A7, TXNRD1, KCNK1, G6PD, CYP1B1, S100A8

Decreased expression (23):
RFC2, RRM2, LAMA3, RGS2, CCDC85B, LIPA, MLPH, RPA3, SUCLG2, COL1A2, CDCA4, SULF1, CDK1, LOXL1, SDC4, PCLAF, NFIB, HADH, SPDEF, CCNB2, ESR1, PLPBP, H4C3
